Organism: Homo sapiens
Source: Harmonizome dataset LINCS L1000 CMAP Signatures of Differentially Expressed Genes for Small Molecules
Set type: small molecule perturbation
Association: gene-small molecule associations by differential expression of gene following small molecule perturbation
Measurement: gene expression by L1000 assay

Increased expression (78):
- NTS (neurotensin)
- CXCL8 (C-X-C motif chemokine ligand 8)
- OSBPL10 (oxysterol binding protein like 10)
- DLK1 (delta like non-canonical Notch ligand 1)
- PEG10 (paternally expressed 10)
- FOSB (FosB proto-oncogene, AP-1 transcription factor subunit)
- AFP (alpha fetoprotein)
- ALCAM (activated leukocyte cell adhesion molecule)
- AZGP1 (alpha-2-glycoprotein 1, zinc-binding)
- EIF5A (eukaryotic translation initiation factor 5A)
- NEB (nebulin)
- CCL20 (C-C motif chemokine ligand 20)
- GSTM3 (glutathione S-transferase mu 3)
- TPD52 (tumor protein D52)
- NAV3 (neuron navigator 3)
- CCN2 (cellular communication network factor 2)
- TM4SF1 (transmembrane 4 L six family member 1)
- SCUBE2 (signal peptide, CUB domain and EGF like domain containing 2)
- SLC38A1 (solute carrier family 38 member 1)
- RGCC (regulator of cell cycle)
- NT5E (5'-nucleotidase ecto)
- TIMP3 (TIMP metallopeptidase inhibitor 3)
- PTGS2 (prostaglandin-endoperoxide synthase 2)
- LIF (LIF interleukin 6 family cytokine)
- MAFF (MAF bZIP transcription factor F)
- GPC3 (glypican 3)
- CPB1 (carboxypeptidase B1)
- BMP2 (bone morphogenetic protein 2)
- DDX10 (DEAD-box helicase 10)
- ACOT7 (acyl-CoA thioesterase 7)
- LPAR6 (lysophosphatidic acid receptor 6)
- KLF6 (KLF transcription factor 6)
- ARID5B (AT-rich interaction domain 5B)
- CD24 (CD24 molecule)
- FBN2 (fibrillin 2)
- TIPARP (TCDD inducible poly(ADP-ribose) polymerase)
- ZNF91 (zinc finger protein 91)
- CNN3 (calponin 3)
- TNFAIP3 (TNF alpha induced protein 3)
- FOSL1 (FOS like 1, AP-1 transcription factor subunit)
- ALOX15B (arachidonate 15-lipoxygenase type B)
- C3 (complement C3)
- ROBO1 (roundabout guidance receptor 1)
- LAMP3 (lysosome associated membrane protein 3)
- SST (somatostatin)
- COL11A1 (collagen type XI alpha 1 chain)
- PBX3 (PBX homeobox 3)
- CD38 (CD38 molecule)
- ADIRF (adipogenesis regulatory factor)
- BTG3 (BTG anti-proliferation factor 3)
- IGHM (immunoglobulin heavy constant mu)
- BIRC3 (baculoviral IAP repeat containing 3)
- DUSP6 (dual specificity phosphatase 6)
- NRP1 (neuropilin 1)
- BEX1 (brain expressed X-linked 1)
- ALB (albumin)
- IL1R1 (interleukin 1 receptor type 1)
- SERPINA5 (serpin family A member 5)
- NFIL3 (nuclear factor, interleukin 3 regulated)
- PEG3 (paternally expressed 3)
- TPSB2 (tryptase beta 2)
- SERPINA1 (serpin family A member 1)
- NFKBIB (NFKB inhibitor beta)
- DPP4 (dipeptidyl peptidase 4)
- P3H2 (prolyl 3-hydroxylase 2)
- FST (follistatin)
- LRRC17 (leucine rich repeat containing 17)
- TPSAB1 (tryptase alpha/beta 1)
- ANPEP (alanyl aminopeptidase, membrane)
- HOPX (HOP homeobox)
- COL6A3 (collagen type VI alpha 3 chain)
- CD9 (CD9 molecule)
- NRIP1 (nuclear receptor interacting protein 1)
- PDGFRA (platelet derived growth factor receptor alpha)
- TOX3 (TOX high mobility group box family member 3)
- DUSP4 (dual specificity phosphatase 4)
- SCRN1 (secernin 1)
- 1060P11.3

Decreased expression (40):
ACOT9, ACTB, ADGRG2, CASP7, CBR3, CCNA2, CDC25B, CSRP1, CXCL12, DDIT4, DNAJB1, FEN1, FRAT2, FZD7, GNAS, GUSBP3, HNRNPDL, HOXC6, HSPA1A, JADE1, KIAA0485, KIF2C, MARCKS, MAT2A, PDLIM5,
PLCB4, POLG2, PPP1R12A, PROM1, PRPF4, RAE1, RFC2, RRP1B, SELL, TBL1X, THAP11, TXLNA, VCAN, WIPF2, ZMYM2

Gene list: BRD-K49371609_528116.cdx_NCIH596_6.0_h_0.09_um
